Organism: Homo sapiens
Source: Harmonizome dataset CMAP Signatures of Differentially Expressed Genes for Small Molecules
Set type: small molecule perturbation
Association: gene-small molecule associations by differential expression of gene following small molecule perturbation
Measurement: gene expression by microarray

Increased expression (100):
- CYP4F12 (cytochrome P450 family 4 subfamily F member 12)
- NRF1 (nuclear respiratory factor 1)
- HIPK2 (homeodomain interacting protein kinase 2)
- ING2 (inhibitor of growth family member 2)
- PSG3 (pregnancy specific beta-1-glycoprotein 3)
- ISG20L2 (interferon stimulated exonuclease gene 20 like 2)
- MRPL41 (mitochondrial ribosomal protein L41)
- MAP2 (microtubule associated protein 2)
- PTGDS (prostaglandin D2 synthase)
- PTPN7 (protein tyrosine phosphatase non-receptor type 7)
- GAD1 (glutamate decarboxylase 1)
- TJAP1 (tight junction associated protein 1)
- CD8A (CD8 subunit alpha)
- SIPA1 (signal-induced proliferation-associated 1)
- HLF (HLF transcription factor, PAR bZIP family member)
- TRIB2 (tribbles pseudokinase 2)
- ATP2A2 (ATPase sarcoplasmic/endoplasmic reticulum Ca2+ transporting 2)
- TNFSF9 (TNF superfamily member 9)
- C2CD2L (C2CD2 like)
- TRD (T cell receptor delta locus)
- SLC3A1 (solute carrier family 3 member 1)
- KRT8 (keratin 8)
- UBR2 (ubiquitin protein ligase E3 component n-recognin 2)
- EPS8L3 (EPS8 signaling adaptor L3)
- CYP2C9 (cytochrome P450 family 2 subfamily C member 9)
- ADGRL1 (adhesion G protein-coupled receptor L1)
- EAF2 (ELL associated factor 2)
- MIIP (migration and invasion inhibitory protein)
- KRT37 (keratin 37)
- PIP (prolactin induced protein)
- MAP1A (microtubule associated protein 1A)
- IL36R (interleukin 36 receptor)
- MALL (mal, T cell differentiation protein like)
- SOCS3 (suppressor of cytokine signaling 3)
- ITGA8 (integrin subunit alpha 8)
- GREB1L (GREB1 like retinoic acid receptor coactivator)
- THY1 (Thy-1 cell surface antigen)
- FGFBP1 (fibroblast growth factor binding protein 1)
- FMOD (fibromodulin)
- MICAL2 (microtubule associated monooxygenase, calponin and LIM domain containing 2)
- CHST4 (carbohydrate sulfotransferase 4)
- GRPR (gastrin releasing peptide receptor)
- ACSL5 (acyl-CoA synthetase long chain family member 5)
- HDLBP (high density lipoprotein binding protein)
- TAC3 (tachykinin precursor 3)
- CNTN1 (contactin 1)
- UNC5B (unc-5 netrin receptor B)
- RARRES2 (retinoic acid receptor responder 2)
- CA1 (carbonic anhydrase 1)
- PRKACA (protein kinase cAMP-activated catalytic subunit alpha)
- DGCR8 (DGCR8 microprocessor complex subunit)
- DNASE1L2 (deoxyribonuclease 1 like 2)
- APOBEC3C (apolipoprotein B mRNA editing enzyme catalytic subunit 3C)
- CYSLTR2 (cysteinyl leukotriene receptor 2)
- C22orf46P (chromosome 22 open reading frame 46, pseudogene)
- FBXO4 (F-box protein 4)
- GM2A (ganglioside GM2 activator)
- MTA2 (metastasis associated 1 family member 2)
- CASP2 (caspase 2)
- NXPH3 (neurexophilin 3)
- SIRPB1 (signal regulatory protein beta 1)
- ZNF155 (zinc finger protein 155)
- KCNMA1 (potassium calcium-activated channel subfamily M alpha 1)
- ZC2HC1C (zinc finger C2HC-type containing 1C)
- LTK (leukocyte receptor tyrosine kinase)
- ACP3 (acid phosphatase 3)
- TBXA2R (thromboxane A2 receptor)
- HROB (homologous recombination factor with OB-fold)
- PAPPA (pappalysin 1)
- GPR3 (G protein-coupled receptor 3)
- ESR1 (estrogen receptor 1)
- DKFZP434C153
- IL1RN (interleukin 1 receptor antagonist)
- IL1B (interleukin 1 beta)
- GSTP1 (glutathione S-transferase pi 1)
- STS (steroid sulfatase)
- KRT20 (keratin 20)
- COX6A2 (cytochrome c oxidase subunit 6A2)
- NUDT11 (nudix hydrolase 11)
- KCNAB2 (potassium voltage-gated channel subfamily A regulatory beta subunit 2)
- ZNF76 (zinc finger protein 76)
- LEPR (leptin receptor)
- NEUROD2 (neuronal differentiation 2)
- ATP1A2 (ATPase Na+/K+ transporting subunit alpha 2)
- ERCC2 (ERCC excision repair 2, TFIIH core complex helicase subunit)
- SARM1 (sterile alpha and TIR motif containing 1)
- SYNDIG1 (synapse differentiation inducing 1)
- GRIK5 (glutamate ionotropic receptor kainate type subunit 5)
- AIRE (autoimmune regulator)
- SPRR1A (small proline rich protein 1A)
- ZNF646 (zinc finger protein 646)
- IL17RC (interleukin 17 receptor C)
- MYL10 (myosin light chain 10)
- TMEM212 (transmembrane protein 212)
- KIF5A (kinesin family member 5A)
- ADAMTS5 (ADAM metallopeptidase with thrombospondin type 1 motif 5)
- FHL1 (four and a half LIM domains 1)
- ARID5A (AT-rich interaction domain 5A)
- CD84 (CD84 molecule)
- SRSF7 (serine and arginine rich splicing factor 7)

Decreased expression (98):
A2M, ACADS, AHNAK2, ANKH, APOLD1, ATP2A1, AUTS2, C5AR1, CAMK1D, CAPN5, CD79B, CDON, CHRNA2, CHST12, CIDEB, CLBA1, CLCN6, CLEC4E, CLGN, CNPY4, CRIP1, CRY2, CUZD1, DMTN, DNAJC28,
DNM3, DUSP13B, DYM, ELOA2, EMID1, FAM131A, FSCN3, GABBR1, GABRA2, GLDC, H2BC4, H4C5, HAAO, HNRNPA3P1, HYAL3, IMPG2, INO80D, INSIG2, ITPKA, KIT, LOC157562, LZTR1, LZTS3, MAP4K2, MEFV,
MSI1, NACA2, NALF1, NKX3-2, NOS1AP, NT5DC3, NXPE3, OXCT2, PADI1, PALM, PDE12, PDE6B, PDE8B, PDIA3, PGGHG, PLA2G4C, PLEKHA2, PMEL, PTPRCAP, QPCT, RAB3IL1, RARS1, RHOBTB2, RND1, RNF43,
RPAP1, RPL10L, RSPH14, SCARA3, SCN1B, SLC16A10, SLC16A4, SLC52A1, SOX3, SPRR2B, SSTR4, TBKBP1, TCP10L3, TESMIN, TGFB1I1, THNSL2, TICAM1, TMEM158, TMPRSS4, TUBA3C, ZDHHC14, ZFHX4, ZNF286A

Gene set: diloxanide-3399
